Proteogenomics-Based Mhc I-Associated Peptides GSE67174 1
Homo sapiens, Enrichr library RNAseq Automatic GEO Signatures Human

Study: GSE67174
Set type: genes differentially expressed between conditions of a GEO RNA-seq study

Up-regulated or higher (250):
GTSF1 PWWP2B FAM110D MSL3 SLC29A2 SMC1A UAP1L1 ZBED3 PCSK9 PPP1R13L SPTA1 ARG2 XXBAC-BCX105D18.9 R3HDM2 MTA1 VEGFA UGT2A3 USP11 ARL4D MYC IKZF2 HK2 RGS3 LY9 NCOR2
MTCL2 ADRB3 BAHCC1 TFAP2A USP9X RAD23A DUSP15 FILIP1 HAND1 SNX27 RHOD PPFIA4 POFUT4 PDK1 CCSAP OTX1 PLA2G2F TNFRSF10A AKAP13 SOWAHA GLUL LGMN MELTF CD247 TUFT1
FOXN3 BEX2 BNIP3 RP11-578O24.2 GATAD2B SHROOM1 SPAG4 IARS1 ODAD3 FASN SCD SLC25A48 SLC25A23 KCNK9 PIM3 H2BC18 SMTNL1 SCAPER PSG2 AK4 TMEM54 BTN3A2 NFATC4 PPM1K ANK2
PCSK1 PDLIM1P4 CNOT12 INHBE CXCR2P1 MTHFD1L NOVA2 YEATS2 KISS1R WNT10A ARTN PHGDH BNIP3L TBX6 JDP2 DUOX1 RAD50 EPB41 TUBB4A PI4KAP1 OPLAH P2RX7 WNT3 INHBC EIF2S3
RAPGEF4 P2RX5 PKD1P1 CCBE1 RIPPLY3 AC008268.2 H2BP2 CREB3L3 DDR2 PARM1 SLC16A3 GCM1 MYO15B SH2B2 CALHM3 CTH PRR7 EIF2AK4 ULBP1 ANKZF1 IGLV2-14 FADS1 KLF15 CBR3 CDT1
UBE2S PYGL SMAD3 FADS2 PFKFB4 MXRA7 ALKBH5 PPM1N CBS CSF1R KRTAP17-1 ADAMTS18 NT5C1A WDR27 DOT1L HOXC4 ACRBP NT5C3AP1 TRIM9 DNHD1 THEM5 ZFX DUSP5 CD244 MAMDC4
PLAC1 KMT2A KDM5C TSC22D1 TFAP2C PSTPIP1 ALDOC FUT7 IQSEC1 LDHD ITPR3 SLC25A37 CBY3 TBR1 IKZF1 AMFR SLAMF6 AEBP1 SLC22A9 HTATSF1P2 OTOF EIF4EBP1 LPAR6 SLFN11 MEGF6
NMNAT3 PAWR CRB3 ERO1A BCAS1 APLN BPTF TAGAP MAPK13 RBP1 CELF4 CT45A5 UBE2R2 IER2 HPCAL4 AP005901.1 CIT PLEKHB1 NFIX MUC6 RP11-673C5.1 VWDE PUDP P4HA1 IGHV1-69-2
AMIGO2 NME4 STC2 LYZ SREBF1 SPOCK1 ASS1 OGDHL ENTREP2 ATXN2L KDM6A CYB5R2 IGSF1 MSX1 NEFM CD22 SP140 CDH4 HELZ YBX3 CNTN4 PIKFYVE CABIN1 SPNS3 ABHD17C
LYL1 ADM2 CDC25B LBH RP11-495P10.9 VLDLR IRS1 PLA2G4E ADAM23 IGHV4-28 SOX12 PCK2 HOXB3 SLC2A3P1 NPC1L1 C2CD4D LDLR RNF44 FOXL1 NXPH4 EGLN1 ZRSR2 STARD8 SAPCD2 EPHB2

Down-regulated or lower (250):
RASSF8, TMSB4Y, RP11-846F4.6, BRMS1, MAD1L1, PWP1, MDM2, CMBL, LGALS1, RPL4P1, RP11-104D3.2, PDRG1, DUSP10, ACTBP1, GMFG, RAD51C, MAP4K4, RPSAP8, UBL5, RRM2B, MPZL3, IGHV1-18, BZW1, NLGN4Y, UBE2L3,
COX20, IL4I1, MYL6, HLA-DMB, SPMAP2, COMMD9, RPL5P1, SNRPG, DPM1, BLOC1S1, IGHV1-46, TIMCC, ARPC3, ACTBP11, PRKY, RBM3, DYNLL1, CCNG1, BLOC1S2, EEF1A1P28, RP13-1032I1.10, TRIAP1, EEF1A1P42, ZW10, E2F7,
RSU1, MTCO1P2, RHOC, ISLR, CRIP1, PSPC1, MRPL20, AC010970.2, GPX1, RP11-757O6.6, DNAJC5, IL18BP, SPCS2P4, TIMM10, EEF1A1P7, EEF1A1P24, PFDN5, CD1C, CCR6, NUTM2E, SH3BGRL3, RP11-641D5.1, ANXA4, RPL21P119, ZNG1A,
USP32P2, ARPC2, MAN2B1, UBR7, PTPN12, RP11-587D21.1, TIGAR, TDG, RP11-244F12.1, TMSB4XP6, SF3B6, F2R, AC005943.2, EPHB6, ANOS2P, ATP5MG, RPS6KA1, CAPNS1, SCP2, RP11-120B7.1, ACTG1P19, NIP7, COMMD1, UBLCP1, DDI2,
USP9Y, PFDN1, LA16C-3G11.7, SH3BP5, LIPH, GNG13, ZNF831, RP11-324J13.1, ARPC4, PPIAP22, CH17-478G19.2, SYNGR2, PSME3, COXFA4, GAPDHP65, SRI, ARPC5, HNRNPCP2, MPC1, KBTBD11-OT1, COPS9, KIT, ACTG1P21, RPS4Y1, ATP6AP2,
FTH1P12, EEF1GP5, BAIAP2, ROMO1, KANK3, MRPL15, NDUFB3, HSPA8, GAPT, CTSZ, IFT25, AMIGO3, MTCO1P12, C12orf57, ZDHHC21, AC006486.9, RTRAF, DNAJC7, AAGAB, XYLT1, ANOS1, ECHDC1, QPCT, CTD-2132N18.3, TXLNGY,
ACTBP8, BP-21264C1.1, IGLV3-21, TPBG, LIPA, MED10, MOCS1, AC008694.2, CLK1, COX7A2, LSM3, PRKAG1, ARPC1B, C21orf91, HIGD1A, ZFY, DAPP1, CROT, KDM5D, PSMC5, EIF1AY, ACP1, HLA-DRB5, UTY, SUPT4H1,
SRP14, RP11-576C2.1, SYS1-DBNDD2, INPP4A, ACTG1P14, RP11-278L15.6, PSMC2, MTCO3P22, MTMR14, EEF1A1P29, RP11-12M9.4, BTBD10, PPAN-P2RY11, FRG1BP, CDKN1A, CAP1, AMZ1, NETO2, C3orf62, ATP5F1E, COX6C, MAGOH, PTP4A1, RTF2, RP11-983G14.3,
SRA1, NEXMIF, ATXN1, EEF1A1P8, GAPDHP73, RARS1, RP11-25I15.1, SPECC1L-ADORA2A, LPXN, TPM3, FAM13B, PRKACB, CHMP3, PHLDA3, NDUFA12, RPS19BP1, PPIL3, CMTM6, ABCB4, ELOC, RPS27L, HLA-DMA, ATP5MK, APOBR, CORO1A,
TXNDC17, AP2S1, ARL4C, MAPKAP1, SH3BGRL, PHOSPHO1, DOCK10, FABP5P7, GTF3C6, RP11-241F15.1, SLC7A6, UFD1, ANKRD20A9P, SNRNP25, AC107983.4, DDX3Y, ABCA6, RPL19P21, EEF1A1P4, FRG1JP, OST4, ENPEP, RP11-822E23.6, NOL6, RP11-529K1.3
